Gene set: 17beta-estradiol_human_MCF-7 cells_GSE5840_ligand:85
Species: Homo sapiens
Database: Enrichr library Ligand Perturbations from GEO
Study: GSE5840
Set type: genes differentially expressed after treatment with a ligand
Resource: http://www.ncbi.nlm.nih.gov/geo/

Up-regulated or higher (276):
SERBP1, RPL6, RPS17, CSDE1, NDUFA1, CCND1, HNRNPA1P10, CCNI, CXCL12, RPS7, TMA7, PNMA1, RPS13, SH3BGRL, NDUFB9, ATP1B3, KTN1, ARPC1A, EIF4H, RPL22, CFL1, LDHA, RPS8, TWSG1, PABPC3,
SLC26A11, UBB, CAP1, GAR1, SSR4, PPP1R15B, EIF3CL, NRIP1, YWHAE, RAB10, KLF10, CDKN1B, GCSHP5, MIR1244-3, COX7A2L, ILF2, TMSB4X, MT-ATP6, TMEM97, NBPF11, VDAC2, PFKFB3, MT-ND4, EIF3H, CCT2,
HSPH1, MYL12B, COXFA4, UHRF2, YBX1, RPL7A, ERH, RPL17, DSTN, MT-ND3, SGK3, TNFRSF21, TPI1, RHOA, TFF1, SGPP1, TPD52L1, EIF3E, RRM2, RPL21, HSPA8, PDZD11, GYG1, CHCHD2, SLC35F5,
PPT1, PARK7, MEST, RPS2, DKK1, AMZ2, FN1, RPL5, LTAP1, EEF1B2, HNRNPAB, CREG1, TMEM243, GLA, TSPAN6, RPL36A, RPS14P3, HSP90AA1, HSD17B10, BTF3, RPL30, MRPL49, NBPF14, DDX47, RPL29,
RPS29, XBP1, NBPF10, RPL14, HIF1A, GUSB, EGR1, RPL19, TUBA1A, RTRAF, MTHFD1, PUS7, RASGRP1, RXRA, FBL, ATP5F1E, LGALS1, PTPRO, PTDSS1, INPP4B, ELOVL5, NHERF1, NME1-NME2, RPL10A, IARS1,
SMNDC1, RPS3A, RPS23, CPOX, NAA50, LOC100505937, TMEM258, MREG, MSMO1, RPLP0P6, RPL7, COX7A2, SNRPD2, ATRAID, NAP1L1, NSA2, BZW2, SSR2, EIF3L, RPS4X, LAPTM4A, BOLA2, TPBG, RACK1, MIF,
EEF1G, C12orf57, ITGAV, EEF1A2, APP, ACTG1, GASK1B, RPL3, MT-CO1, GATA3, SUMO3, RAB13, NCOA4, S100A11, EEF1D, LYRM1, KRT18, CDIPT, RPSA, CD24, ATIC, PABPC1, EIF4A1, AREG, ALG8,
NELFCD, HNRNPA3, LAPTM4B, POP7, METTL9, SRPRB, DCPH1, LRRC37A2, CUTA, RPL15, EEF2, WDR54, TOMM20, ODC1, UGDH, DDB1, HSPD1, RPL9, UBA2, TCEAL4, NME1, RPS5, MLF2, DYNLL1, CNBP,
YWHAG, SLC25A3, RPL27, RPL24, NRAS, CBX1, CAV2, CA12, LUZP6, YWHAZ, POLE3, MCM7, PRMT6, DHX40, PHB2, ANP32B, GPRC5A, EIF4B, DCTPP1, CAV1, GDI2, MT-CO3, NHP2, MRPL36, RPL11,
PTGES3, HNRNPK, TMX2, AHCY, SLC27A2, MRFAP1, GNG5, HSPB8, KIF5B, HACD3, NUCLEOLIN, RPL23A, KARS1, PCMT1, PTRH2, MARCKSL1, BCAS3, RPL27A, GET3, RPS6, LDOC1, THAP12, PRDX4, XRCC5, ISCU,
RPS20, MRPL53, SEC11A, STARD7, H2BC12, RPL4, COX6B1, MRPL3, CPSF4, PLOD2, DDX21, ALDH18A1, NRCAM, LTA4H, PRSS23, RPL8, RPS9, EBPL, MYC, YWHAQ, MMGT1, RTN4, PSAP, TXNDC5, NACA4P,
ABAT

Down-regulated or lower (324):
IER2, SEMA4C, TAPBP, EPCAM, EIF2AK2, PMS2P9, AGA, NTN4, INSIG1, DHCR24, KIF18B, GAPDH, DNAJB11, HLA-F, TMEM140, FUCA2, XAF1, SS18L1, OASL, LAMP3, BCAP31, PLXNB2, SCML1, SCD, B2M,
DDX60L, EEF1A1, PNRC2, ACYP1, BTN3A2, RASA4CP, FAM174A, DDX5, CD164, SAMD9, PAN3, STX16, FMR1, POGZ, MBTPS1, RARS1, BST2, ELOVL7, POLD4, S100P, HLA-E, CENATAC, SEMA3C, LGALS3BP, IFIT3,
IFI44, LOC645722, IFITM1, NPC2, OAS3, MALAT1, SIKE1, GOLGA8A, SF3B1, OGT, IER5, BAMBI, YIF1A, LINC01003, OAS1, MALL, FKSG49, POR, DEGS1, SDHAP2, IFI35, TRMT11, TMEM41B, TSPAN13, GOLGA2P5,
GRHL1, LAMA5, PDCD6, LOC642361, NMI, IFI44L, LOC100510649, EPS8, GANAB, TNFRSF11B, SETD1B, CCDC152, PARP14, FNBP4, INSIG2, DMTF1, PIEZO1, IGFBP3, FZD6, CHKA, LBR, LOC100507153, DHCR7, IP6K2, PDIA4,
SHISA5, PRDX1, PNPT1, VPS28, APPBP2, NCOA3, AK3, HLA-C, H2BC5, LAMP1, ABCC3, RGPD4, STAT1, SNHG6, TRAM1, TPTE, TENT4A, NPTN, CCNL1, TMBIM6, METRNL, KLHDC2, DTX3L, IDI1, STAT2,
AQP3, TSPYL2, SDC4, ADAR, TRIM25, ERP29, RND3, SLIRP, MRPS21, IFI30, ASPH, TAP1, RPL39, OAS2, RIGI, CERS2, PPIB, FTL, IFITM3, NME3, ALDOA, EED, HNRNPU, ATP2B1, AMY2B,
ACTB, SREBF1, TMEM205, PSME2, FXYD3, ZNF217, RSAD2, LY6E, SLC25A36, ARL6IP1, IFITM2, LOC389831, ATOSA, NEAT1, NDUFAB1, ID1, MPZL2, RPS18, UBC, TDRD7, DDIT4, HLA-A, CDH1, RPLP1, SP110,
GRN, SLPI, SFN, SPPL2A, PSMD6-AS2, ITGA3, LXN, MGAT4B, HERC2P9, ZRANB2, TUFT1, TRIM33, HLA-J, RPL34, H3-3B, SPTLC1, CLN3, SPG7, ZDHHC7, IFIH1, S100A6, RASA4, HLA-B, MIR570HG, MDK,
MORF4L1, ZC3H11A, RBMX, TRIM56, ATP5MF, SRRM1, BIRC2, ABCC5, SRSF5, ENC1, CLK1, TM4SF1, H2AC19, HERC5, SAMD9L, UQCRQ, RSRP1, UBE4A, CMPK2, UBA3, PHF11, MMADHC, MTCH1, CEBPB, TMEM45B,
MAPK6, MLKL, LAP3, CYP4Z1, TRIM22, TXNIP, SUCO, TAP2, UBE2L6, TRRAP, EFNA1, MARCHF6, VMP1, IRF7, LSR, DSP, ZKSCAN1, DDB2, IFNGR1, IER3, ZNF862, MGST1, CDC37, SLC35E2B, IFI27,
ITM2B, CD46, RPN1, PTMAP5, ZNF721, HLA-G, LOC100507100, ISG15, RPL13A, RBM39, DNAJB9, GNB2, NVL, STARD4, PARP9, CCNL2, PPP1R35, PARP12, RPL13AP6, ZMYND8, TNFRSF12A, DECR2, HERPUD1, RPS27, DDX60,
DAG1, BRIP1, SELENBP1, MT-CO2, NCBP2AS2, TMEM168, ULK3, GTF2IRD1, PANK3, CST3, RNF149, FGFR3, CLDN4, ZNFX1, IRF9, RPL41, NPDC1, DHX15, DDR1, LOC100507619, MFSD1, CDK5RAP3, ID3, RBM5, ETFA,
LINC01004, FER1L4, MKNK2, BEX3, PSMA3-AS1, POLR2J2, TMEM60, SAT1, NEU1, SHFL, IFIT2, CAPN8, BLCAP, CHCHD1, IFIT1, BTAF1, DDX17, IFI6, BSG, TPT1, PLSCR1, PILRB, LAMB1, NPIPB5
